Increased resistance to toxin in HAP-1, CfTX-1 (Chironex fleckeri toxin) 1 µg/mL
Homo sapiens, BioGRID ORCS

Hits represent genes whose KO led to increased growth in the presence of venom; normal function of the gene is required for jellyfish venom killing.

Cells: HAP-1 (Chronic Myelogenous Leukemia Cell Line)
Setup: Toxin Exposure, 14 Days, CfTX-1 (Chironex fleckeri toxin) 1 µg/mL
Phenotype: response to toxin
Library: GECKO v2 (CRISPRn, knockout, Cas9)
Format: Pool, positive selection
Genes scored: 20915
Analysis: MaGeCK
Hit criterion: Score.2 (p-Value) < 0.05
Study: Lau MT (2019), PMID 31040274

Hits (1011):
SCAP, ATP2B1, SGMS1, SREBF2, MBTPS1, MBTPS2, MIR450a-2, PIGU, SLC25A51, SPPL3, CBY1, VPS45, EFNB2, RBM26, ANO1, PDHB, RNF170, MAGEL2, CD109, DMRTA1, BEX5, BOP1, TELO2, ADM2, HYDIN,
GOLPH3, ESX1, NAE1, ABCE1, RNF151, KIAA0825, ZRANB3, OPA3, FOXD4L5, MFNG, RBM41, WDR37, CNBD2, BTN3A1, TDRP, EDA, MIR892A, PTPRQ, MIR4257, CCDC7, FIBIN, MAEA, FA2H, MIR10B, PLPP2,
AKR1E2, PRR13, MIR125b-1, SALL4, MIR606, HPF1, MIR3127, HLTF, MIR1250, ARMH1, OXNAD1, NABP1, ATXN7L2, ZNF517, MIR1323, CTLA4, LAIR2, ZCCHC18, TTC34, MACF1, GK, SLC35D4, MIA3, ANG, HOXB6,
CCDC127, KAT8, ZNF460, VPS25, NPSR1, FOXP2, MOXD1, KCNE1, H2AC14, ASPNAT, CKM, OR5B3, HBQ1, TAF3, MIR887, LINC02902, CARD10, BTBD1, PMEL, POC5, BTBD18, GSDME, LAPTM5, AVPI1, EMC1,
CTXN3, C2CD4C, MIR509-1, SPMIP4, PTPRC, BOLA1, AAK1, LTBP1, MIR124-2, LINC01599, SLIRP-OT1, CNGA4, ABCA1, OAS2, ANO6, OR52I2, LPAR1, ADPGK, GCLM, GLS, OCLN, GASK1B, MIR133a-2, TMEM204, MIR4270,
PSMB2, PPP1R3C, ZNF596, TAGAP, DSG3, ABHD17B, BIRC6, LINC01465, MID1, TMEM184B, ZKSCAN5, FNDC8, SYCE3, IGSF10, PCDH8, PRMT2, ZNF404, OR2W1-AS1, CSNK2A2, ATCAY, DGKG, ARL6IP6, HRH4, FAM174A, MIR3927,
NOC4L, CHCHD5, CYP2R1, CIMIP2C, MIR3926-1, HNF4A, PASD1, NDUFA8, STAM2, STEAP1, SLC38A8, ASNS, DCAF4L1, PLXNA4, IL10, C14orf180, FAT2, PRKAG2, KCNN3, ZNF257, CAPN8, RGL2, RDH5, NAPA, TLR9,
NXPE4, IQUB, MIR4734, MIR7162, H2AC12, DCBLD1, MGAT5B, CNTN6, MIR6132, ORAI3, ADGRF3, CIMAP3, IQSEC2, IFITM1, PTPN5, 102464835, MIR3649, PGD, MOB3B, SRA1, MIR635, GPR33, TBC1D32, STOML3, PTGDR,
ZIC2, MIR550a-1, PNPLA8, RFPL4B, PIGQ, INPP4B, IFNA21, GRIN3B, EFNA5, IRF2, NEK8, DEPDC1, GLUD2, MIR4481, SUFU, MIR6836, PDLIM2, CCDC106, STRA6, GATAD1, CDC50A, SCN3B, TICRR, DDAH2, JMJD8,
GMEB1, TM4SF18, RAB40A, NAP1L1, MYEF2, FBXO24, MIR320D2, MAGEB3, CLCA2, MIR4999, KCTD8, APBB3, MIR4754, KIF5B, CYRIB, CSNK1A1, MIR129-1, UGT3A2, PLCZ1, CHST1, DCAF8L1, FLRT2, MIR2277, CST11, HTR4,
SLC43A1, ERICH6B, BTBD10, CAVIN4, DSCAM, MIR130A, SLC28A3, LRRC58, CCNP, PAGE4, CAMK2D, LRRC57, GPR132, KCNQ5, TANGO6, GPR179, IMPA1, ADCK5, CDCA7, TEKT1, CRYM, TNNT2, DXO, GALNT11, ENTPD7,
SUPT3H, NOX3, ZFAT, SLIT3, PTCD1, MIR4267, GXYLT1, LGALS9B, CCDC89, CHRNA10, CYBA, TMED5, FBXL6, FOXC2, NAGLU, HAX1, MIR622, OR6C4, FAM153A, ARL8B, SULT1B1, RUMY2, GLRX3, GLT6D1, HTR2B,
PDE1B, HAS3, MIR3673, IFT27, DTNA, OR5K1, KCNH4, TARS3, DPEP3, PPP1R14B, FHIP2B, TUT1, GOLPH3L, MIR302C, PCDHGA6, SLCO6A1, NUTM2F, GRTP1, TULP2, AGAP11, PTP4A3, ZNF354C, GOLGA4, EFCAB6, RNFT2,
CMPK2, KRTAP4-5, PDE6D, TAAR8, FAM219A, CCDC59, PRDM7, COX7A2L, MIR4650-1, KLHL17, BMP6, QRFPR, ADGRA3, MIR891A, RBM6, EFR3B, PLPPR5, GLOD5, GOLM1, EVA1C, DNAJC7, GATA6, ZC2HC1B, USP17L24, PSMD10,
ERN1, CYLC2, OAS3, PPP1R36, VAT1, IL17RD, ARHGAP19, ASPHD1, BACE1, HOXA4, HOOK2, AARSD1, MYL7, MIR3621, CABS1, C8orf44, PKLR, DAW1, PCDHB1, MIR7-2, FBXO45, STK11IP, VPS33A, SAMD5, JMY,
C11orf71, OLFM4, CFAP92, FRMD1, CLIC5, SELENBP1, ATAD3B, KRTAP16-1, ZBTB33, NKAIN2, PVRIG, FREM1, IFI16, PDXP, MED13L, PCDHB3, S100A14, NOXO1, TRIM14, BANF2, MIR3199-1, GTF2F2, SLC6A6, HEXA, SPATA7,
TEX15, TRPC1, FAT4, POLDIP3, MIDN, MSL2, ZFP41, OARD1, SLFN5, APOLD1, E2F4, PLN, PLA2G4C, ATAD3C, PFDN2, DEGS1, ITGA2, PIK3R2, DYSF, ATP11AUN, DDAH1, ANKRD1, FAM76B, ZFYVE21, ELOVL2,
CHRM2, WFDC6, CARD6, RFK, FAF1, PCDHA5, RPS6KA2, PDZK1IP1, APP, MYL12B, SYT6, ZNF33B, MFSD1, RPS2, CCDC184, CCT3, LRIG1, ARCN1, ALDH3A2, ZNF267, ZFP62, MS4A6A, CYSRT1, SMARCA5, TMEM176B,
GK5, MBNL2, PPP1R16A, NLGN2, GDF11, DRAM2, SULT1E1, UNKL, PSPC1, ATXN1, AMFR, LATS1, COL5A1, NUDT7, PLXNA3, ZDHHC2, MBOAT4, RIOK1, TMEM160, C4orf17, URAD, OR13A1, MPC1L, HABP4, SLC26A3,
KIR2DL4, FAM110B, DNAJB2, SPATA17, CDK2AP2, BHMT, COQ4, CPED1, TMEM109, PMS1, RIDA, USP43, ULBP3, MAPKAPK2, CNGB1, MIR154, MS4A7, ANKRD13B, INTS11, MIR106A, FUCA2, GPR142, PPP1CA, DAGLB, KIFAP3,
PCSK1N, PRRG4, MPHOSPH6, AP3S1, APBB1, DNAAF10, SELENOH, SLC16A13, HIF1AN, UTP11, GMNC, INTS4, CYTH3, FUBP3, KTN1, GPR3, S100A1, KIF4B, CFAP36, KIFC1, MS4A5, ATP6V0D2, CC2D2B, MIR3682, CMSS1,
RSPH10B2, MIR4788, PDIK1L, TFR2, PIAS4, NKAIN3, EXTL2, C7orf57, PTPN1, PMPCB, SEC24A, CRYGN, DEUP1, SLC43A2, KEAP1, BMAL1, ARID1B, MIR215, PEX39, CEP89, MIR4312, TRIM32, KLF5, MAGEB17, INO80,
ALDH1A1, PPP1R11, OR2L8, FIP1L1, SLC35E3, DHTKD1, IFNLR1, PDIA4, SRRM4, MIR609, OR13C5, KRABD3, BLVRA, FADD, SLC15A3, MIR4308, ARHGAP23, KRTAP10-5, SLTM, OLA1, AMELY, GPX6, MIR5687, HTR3C, ADRA1A,
EIF3G, PSMG1, C19orf81, MIR194-1, UBC, SAPCD1, OR2G2, RUSC1, CREB3L4, BRPF3, HOXD13, ANTXR1, SC5D, TMPO, SSMEM1, METTL3, SHROOM2, ITGB7, LYSET, IL2RG, RUSC2, STK31, LCE3E, CRYL1, TNKS,
KCNA3, AKR1A1, PRDX3, IDE, LYZL6, KLHL40, MIR562, RASGEF1A, PCSK9, MIR4509-1, PXDNL, CABP5, DIAPH3, CANT1, LILRA2, MIR3609, ASTN2, SLC22A13, TCAF1, KCTD1, SPINK13, NECTIN2, YBX3, SFT2D1, MGST3,
NR1H2, SNX10, OR2A4, DCAF4L2, MCRS1, KLHL32, CACNA1D, CFAP47, ABCA13, PEX11A, SLC2A3, GIN1, ACAD10, GPR107, FANCD2, MIR7974, SLC25A6_X, SMARCAL1, CEP192, GRXCR2, EFNB1, SCRN3, MIR147B, TEX56P, ZC3HAV1L,
UTP6, FOXP4, SNRNP27, SERPINA11, NTN5, LGALS1, RAB10, ANGPTL4, HOXD10, OAZ3, OR2L2, SAMTOR, ZNF727, PTGES3L-AARSD1, LYRM1, NR2F2, FILIP1L, MIR518E, GRK5, NFKBIE, RNF125, CPNE8, SYPL1, MIR592, MAML3,
STH, DCAF11, EXTL1, SDHAF2, DNAJC10, RBM33, DGUOK, NMNAT3, GAPDH, LTBP2, SYNCRIP, MEP1A, ATP1A1, ACSBG1, EFCAB9, SH3GL3, SF3B1, PGBDF, ABHD16B, ADAMTSL5, ABRAXAS2, SIGLEC9, ELOA, CCL3L1, MIR526B,
LRPAP1, OXSR1, ARL4C, SUPT4H1, OR6F1, OR2S2, HMCES, RAC1, ZNF524, AHCYL1, CRYGB, PSAT1, RPL26, DHH, DNAAF19, LGR5, SPANXN1, IL22RA1, RESF1, RGS1, ADAM20, POMP, PCDH10, DNAJB9, CLUL1,
SLC14A2, PNMA1, CEP128, PBX4, MRPL30, GANAB, CAMSAP3, ANKRD11, MIR151A, SPATA31D3, RMI2, MIR4740, MRTFA, HOMEZ, MIR5047, EQTN, ELL3, ZNF43, PIK3C3, NAXE, FAU, BGN, NFATC1, VCP, PPP1R7,
DRICH1, COX4I1, GJB5, DCAF6, LOXL3, ACRV1, CD86, AKT3, ENOX1, TPP2, CRYZL1, ZNF101, COXFA4L2, CIRSR, MIR323B, ZBTB7C, NPRL3, S100B, SPMAP1, RIPK4, ENKD1, MIR4778, SLC25A15, ALDH3A1, FERMT2,
ZC3H10, DDX19B, MIR1285-2, MIR203B, MIR649, ICMT, ST6GALNAC4, GARRE1, CBR4, TLCD3A, PCBP4, UGT2B28, DNAJB7, CETN3, ATOX1, CHMP4B, ZNF514, CYTH4, GPR173, ZDHHC1, OR5M10, CYP46A1, PDHX, CP, SKIC8,
MLKL, TMEM87B, CLDN9, OSGEP, FAT1, MMAB, MIR643, C2orf72, HNRNPD, GLB1, MIR4663, STRIP2, DPF2, KRTAP2-2, OPN4, RTL1, SPATA31D4, KIF9, HCST, OAZ2, MROH8, IPMK, REC114, GALNTL6, TRMT9B,
HEPACAM2, RGPD2, MARK2, GNB4, SGCG, FRYL, CDC25C, MIR493, TMEM67, ZNF428, PWP2, POLR2K, SLC25A3, UBE2D2, CLDN2, RASGRP2, MIR4761, SOX12, P4HTM, PRPH, APEX2, MIR4727, CYP4F22, WDR74, GLG1,
TSPAN19, ZNF30, PLOD1, SERPINA7, MIR4451, SEC31A, ATG3, ADAMTS10, CMTM7, H3C3, ZNF326, BRD7, ADCYAP1, ZNF570, DEFB112, ARHGEF35, PFKFB3, OPN1LW, EIF2AK1, VTA1, DOLPP1, BCAR3, RNF224, OSTC, PRSS3,
OXLD1, HNRNPR, TSC2, LSS, ZSCAN2, TEX11, SIX1, SERPINB1, CHST9, ABCA8, SLC30A6, SLIT1, OC90, PDIA3, RPUSD1, KRTAP4-7, KRTAP10-2, CEP78, SLC26A2, KHDRBS2, GNGT1, GMCL1, PTPDC1, DSC2, MIR4482,
KCNMA1, AVIL, SLC24A1, RHBDL3, MIR4276, ERCC6, CSRP2, MIR4421, USP4, RBBP6, ADGRG4, GRIK1, EIF3E, DUSP4, TSNAX, NEXMIF, SLC68A1, TRIM27, ATP6V1F, ACTL6A, CDRT15P3, LINC03106, CCL28, MYOD1, WASF1,
GPBP1L1, C2orf78, NMT1, MIR30D, CRHR2, RIPK2, MLIP, TAF1D, LINC02903, LGALS8, SOCS1, VPS51, LINC01588, PANX2, BCL9, TAAR2, POMT2, STK35, UHRF1, ARHGAP33, ZDHHC3, RBM18, C10orf105, PRM3, MRE11,
HSPB6, G3BP1, MAIP1, HADHA, SMO, FEZF2, SNU13, HLA-DOB, HOXB5, TRIM11, LEPROTL1, UNC5D, OR5H2, LINC01621, SERPINE3, ZNF492, GEMIN4, STRBP, LHFPL3, GREM2, PNMA8B, C22orf46P, MANSC1, SMPDL3A, QTMAN,
MIR6715A, TWF2, AMBN, CUL2, TNRC18, OR8K1, ABCC2, CRYBB2, MRPL32, ZNF76, LIN7B, MIR6783, STX11, OR10G3, RCN1, CPZ, EOGT, CFAP61, NLRP8, GFRA2, ZNF816-ZNF321P, MIR548S, PTRHD1, PARVG, RSL1D1,
SEPTIN11, TM4SF19, ATP6V0E2, MGAM, NOX5, MIR3529, KIAA1210, TXNIP, CDHR3, OR5L2, MIPOL1
